Organism: Homo sapiens
Source: Enrichr library MCF7 Perturbations from GEO
Set type: genes differentially expressed in MCF7 cells after a perturbation
Resource: http://www.ncbi.nlm.nih.gov/geo/

Up-regulated or higher (363):
C8orf58, RASD2, CCDC183, LOC100505715, C16orf86, SLC2A3, SCARB1, PGAM4, ASNS, PNCK, CRABP2, HMGCL, PYGL, GARIN5A, NFE2L1, JUN, AHNAK, LOC286254, RNF183, NPPB, CSRP2, GYS1, EXTL2, NAA80, H19,
EFNA1, CFAP300, DDX41, HLA-DRB1, EEF1AKMT3, PLEKHG4, SNORD13, MRAP2, PPFIA4, HCFC1R1, PRKCQ, ACAD11, FSCN1, ZNF511, SYT11, EMP3, TMOD1, SNAR-A1, LOC93622, ZNF395, SOX9, FTH1P3, DDIT3, CREBRF, DTL,
SPAG4, CHST7, CAMKV, IL17C, LGALSL, TPI1P2, PTH2, DACT3, IGFBP3, P4HA2, ABHD14A, PLIN2, STC1, ARHGAP4, GBE1, WSB1, PRRT2, PDZD4, MKNK2, PTH1R, CLDND1, HBQ1, RAB6B, PHF21A, CAPN12,
BNIP3L, FTH1, GAPDH, C1orf74, KIF5C, ART5, B3GNT4, INSIG2, PFKFB4, SPRY1, DPYSL4, MMP11, LRP4, ANKRD37, PGAM1, TMEM158, ITGA5, FIGNL2, TEX19, IFI27L2, MAMSTR, EGLN3, KCNMB4, HLA-A, ODAD3,
PCED1B, S100A6, PRSS8, YPEL1, GFI1, ADM, RRAGD, CLPSL2, FAM162A, KCTD11, ARHGEF10, AFAP1L2, MIR503HG, MFGE8, HLA-DPA1, RASSF7, HLA-DMA, TMEM145, CNFN, HSD11B2, PRSS35, RRAS, CNN3, TMEM59L, RGS2,
HK2, PRSS53, LRRC3, ZKSCAN1, EGLN1, MGST3, FAM216A, WDR54, CA4, ENO2, RAB11FIP5, NOL3, SLC29A4, P4HA1, NDRG1, MAP4K1, RNASE4, NREP, HPCAL4, TMEFF2, CIART, TNNT1, GLRX, FAM110C, CA11,
TLE6, ZDHHC1, HOXA13, CPT1C, HS1BP3, FAM174B, PGK1, SCD, ULBP1, TGFBI, PPP4R1L, MT1X, HLA-G, TMEM123, PIK3IP1, HILPDA, PLOD1, PMEL, GABARAPL1, DTNA, YEATS2, KDM5B, LGALS1, ATP6V1G2, SRPX,
DDIT4, ROPN1L, SLC27A1, P2RY11, ARHGEF6, TUBB4A, LOC100240735, RND2, PIN4, GCHFR, CA9, NGEF, RAB26, CLDND2, ANGPTL4, LOC401052, RBP1, EFEMP2, EPOR, CSPG5, HSD11B1L, TMEM45A, SLCO4A1, SEC61G, GSDME,
MESP1, TSC22D2, AMHR2, VTCN1, CXCR4, KDELR3, ERRFI1, BPNT1, ANO6, S100A3, SYDE1, APOC1, PIM1, VKORC1, DPCD, HACL2, IER3, ARAP3, APOE, DUSP5, C1QL4, CCNG2, ZBED8, LOC157860, LOXL4,
BHLHE40, METTL27, FAM170B, RCOR2, FIMP1, IGFBP5, NPAS1, PRR35, LARP6, FOS, PLOD2, FGF11, BIK, OLFML2A, TMSB15A, PGM1, NMB, S100A4, RNF39, MMEL1, CALY, GPI, HLA-DMB, PLCXD1, SEPTIN3,
YPEL2, CKB, TUBB3, C1orf116, NRIP3, CA5B, PPP1R3C, SLC2A1, TMEM144, LINC01315, GPR37L1, ERO1A, WDR26, SNORD46, PRPH, SAT1, ANXA1, GDF15, TXNIP, MSANTD3, RPRML, RGCC, HCP5, ANXA2P1, ELF3,
BNIP3, IGFBP6, VPS37D, NIM1K, PFKFB3, ZMYND8, FAM220A, FNDC5, BRSK1, LOX, NRBP2, ARLN, NICN1, ANG, CLK3, DIPK2A, LOC284023, RIMKLA, KYAT1, CCN5, ZBTB25, C1orf115, ALDOC, INHA, SPDYC,
LINC01132, TIPARP, VASN, BCKDK, PLPP7, ALPL, DGCR5, GALNT18, CDK19, FAM177B, LDHA, BCKDHA, EFHD1, KISS1R, TSSK3, CITED2, MLLT11, CAVIN1, TSPAN7, MPP2, KLHL24, UPK1A, NOTCH3, KRT17, KDM3A,
AK4, SERPINF1, MXD1, VEGFA, NRSN2, MT1A, LRRC15, KIF1A, IFT57, S100A10, MPZL2, EEF2K, GFPT2, TMEM74B, FOXD1, PAM, PXDN, EDN2, DNASE1, ST3GAL4, TNIP1, FES, TUBA4A, TCEA3, KLF2,
ARK2C, ATG5, HLA-H, TH, C1orf54, RDH5, MTMR11, STAT4, ADA, FAM161A, SCNN1B, PLXNA3, GATA5

Down-regulated or lower (237):
ABCC3, ACOT4, ACOX2, ACP2, ADAMTS19, ADAT1, ADCK1, AGR2, ALDH3A1, ALG1L1P, ANTKMT, AOX1, AP4B1, APOL3, ASCL1, ATF5, ATIC, ATMIN, ATP6V0A2, ATRIP, AVEN, BANK1, BATF, BCAS3, BRINP2,
BRMS1, C1orf56, C5, C6orf120, C9orf152, CA2, CALML5, CAPN13, CAPN9, CCDC86, CCNO, CCT5, CERS2, CGAS, CLDN23, CMPK2, CNDP2, CNOT9, COQ2, CORO1A, CXCL10, CXCL12, CYB561A3, CYP2J2, CYP4F11,
DDX39A, DENND2D, DLGAP5, DNAJA4, DNAJC15, DNASE1L2, DOCK8, DOCK8-AS1, DOK7, DOLK, DOP1B, EBNA1BP2, EEF2KMT, ELAC2, ELAPOR1, ESR1, EXOSC4, FAM111A, FAM222A, FBP1, FGD3, FKBP4, GADD45G, GALR2, GBP4,
GLDN, GNB1L, GPATCH2, GPATCH4, GPR37, GPX2, GRWD1, GTPBP6, GYG1, HDAC4, HELQ, HENMT1, HERC6, HIF1A, HMGB3, HPDL, HSH2D, HSPA14, HSPA1A, HSPA1B, HSPA5, HSPA8, HSPH1, HTRA1, ICAM3,
IDE, IFIT2, IFIT3, IPO4, IRX2, ITPK1, JADE2, JAK2, KLHL42, KYNU, LAMP3, LANCL2, LCMT2, LINC00052, LMCD1, LMNB1, LY6E, LY6G5C, LYPD6B, LYSMD2, MIGA2, MLH1, MLKL, MLPH, MRRF,
MSMB, MSRA, MVP, MX2, MYD88, NCAM2, NCBP1, NHERF1, NHLRC2, NIP7, NKX3-1, NMI, NOP16, NQO1, NR2C2AP, NRAD1, NUDT16L1, OASL, OLFM1, OTUD6B, OVOL2, PABPC4, PARP12, PARP14, PCDHB4,
PDZK1, PGCKA1, PLAAT4, PLBD1, PLEKHS1, PMM2, POGLUT1, POP1, PPP1R10, PPP1R3F, PRICKLE2, PRSS23, PSMB10, PURB, RAB11FIP3, RAPGEFL1, RBM14, RBM24, RBM3, RBM45, RET, RHOBTB3, RHOD, RIGI, RIOX1,
RNF115, RPP40, RRP12, RRP15, RRS1, RSAD2, RTN4IP1, RTP4, S100A8, S100A9, SAMD9, SERPINA5, SFXN2, SLC12A9, SLC15A3, SLC19A1, SLC24A3, SLC35C1, SLC37A1, SLC39A8, SLC43A2, SLC52A2, SLC5A6, SLC9A2, SOCS1,
SOX2, SP100, SPDEF, SPOUT1, SRSF1, SRSF2, STARD10, STOX1, SULF2, SUSD3, SYNCRIP, TAP1, TAP2, TAPBPL, TARP, TBX2, TFAP2C, TLN2, TM2D2, TMEM26, TMPRSS2, TNFSF10, TOR1A, TOR3A, TP53RK,
TRANK1, TRAPPC14, TRIM22, TTC27, TYW2, UTP14A, VGF, WDR4, WDR46, XAF1, YJU2, ZG16B

Set: hypoxia GSE15530 mcf7:321
Study: GSE15530
